CPC013 VCAP 6H-np-004121-10.0
Homo sapiens, Enrichr library LINCS L1000 Chem Pert

Set type: genes differentially expressed after treatment with a drug or compound
Resource: https://clue.io/

Up-regulated or higher (77):
MBNL1, ABCA6, ADCYAP1, CRYGC, DPYSL4, LGI1, ZNF586, C5, CD8B, AMDHD2, CCL25, LSM14A, ZSCAN18, ACKR4, CACNG5, UTP25, ARFGAP2, HLF, ETF1, EZH1, ERG28, ZSWIM1, PLS1, IGFBP1, GSDME,
LOXL1, COQ8B, CACNG4, CPS1, GAR1, NCK2, TRAPPC11, ATP11B, ARHGAP25, ATP2C1, GPR161, ARID5B, ATP2B1, ADAMTS8, PTK2B, ICAM1, CFH, ABCA5, BBX, ZSCAN5A, PAK6, ADAM28, CLCNKB, CD6, TRAPPC6A,
RNF34, REX1BD, AKTIP, INVS, IL16, CALM1, RETREG2, DDIT4, OXCT1, ZSCAN2, PRB1, DCHS2, CYB5B, KLF9, FAM120A, JPT2, ELAC2, DCUN1D4, CD84, SLC25A14, PPIG, AKAP8, ARFIP1, CCDC144A, FLT1,
ABI2, AAK1

Down-regulated or lower (43):
- AGAP2 (ArfGAP with GTPase domain, ankyrin repeat and PH domain 2)
- AKT1 (AKT serine/threonine kinase 1)
- AP1S2 (adaptor related protein complex 1 subunit sigma 2)
- API5 (apoptosis inhibitor 5)
- ARMC9 (armadillo repeat containing 9)
- ATP5F1D (ATP synthase F1 subunit delta)
- CAPG (capping actin protein, gelsolin like)
- CCDC30 (coiled-coil domain containing 30)
- CD53 (CD53 molecule)
- CDKN2D (cyclin dependent kinase inhibitor 2D)
- DPM3 (dolichyl-phosphate mannosyltransferase subunit 3, regulatory)
- ECPAS (Ecm29 proteasome adaptor and scaffold)
- ERN1 (endoplasmic reticulum to nucleus signaling 1)
- GRID2 (glutamate ionotropic receptor delta type subunit 2)
- HTR3A (5-hydroxytryptamine receptor 3A)
- IDH2 (isocitrate dehydrogenase (NADP(+)) 2)
- IFI44L (interferon induced protein 44 like)
- IFRD1 (interferon related developmental regulator 1)
- ITGBL1 (integrin subunit beta like 1)
- KANSL1L (KAT8 regulatory NSL complex subunit 1 like)
- LHX1 (LIM homeobox 1)
- MCTP1 (multiple C2 and transmembrane domain containing 1)
- NPAS2 (neuronal PAS domain protein 2)
- NPR2 (natriuretic peptide receptor 2)
- NRIP3 (nuclear receptor interacting protein 3)
- OR2S2 (olfactory receptor family 2 subfamily S member 2)
- PHC1 (polyhomeotic homolog 1)
- PLEKHH3 (pleckstrin homology, MyTH4 and FERM domain containing H3)
- PTPRC (protein tyrosine phosphatase receptor type C)
- RGS10 (regulator of G protein signaling 10)
- SKIC2 (SKI2 subunit of superkiller complex)
- SMNDC1 (survival motor neuron domain containing 1)
- STX4 (syntaxin 4)
- TAF6 (TATA-box binding protein associated factor 6)
- TCEA2 (transcription elongation factor A2)
- TEAD3 (TEA domain transcription factor 3)
- WASHC3 (WASH complex subunit 3)
- ZNF783 (zinc finger protein 783)
- ZNF787 (zinc finger protein 787)
- ZNF79 (zinc finger protein 79)
- ZNHIT2 (zinc finger HIT-type containing 2)
- ZNHIT3 (zinc finger HIT-type containing 3)
- ZNHIT6 (zinc finger HIT-type containing 6)
